Organism: Homo sapiens
Source: BioGRID ORCS
Library: Toronto Knockout version 3 (TKOv3) (CRISPRn, knockout, Cas9)
Format: Pool, positive and negative selection
Genes scored: 17379
Analysis: DrugZ
Hit criterion: Score.1 (Z-score) < -3.0 OR Score.1 (Z-score) > 6.0
Study: Olivieri M (2020), PMID 32649862

Hits (121):
- UBA3 (ubiquitin like modifier activating enzyme 3): Z-score -12.8
- PKMYT1 (protein kinase, membrane associated tyrosine/threonine 1): Z-score -10.6
- RNASEH2A (ribonuclease H2 subunit A): Z-score -9.13
- UBE2M (ubiquitin conjugating enzyme E2 M): Z-score -8.48
- ARNT (aryl hydrocarbon receptor nuclear translocator): Z-score -7.72
- PDCD10 (programmed cell death 10): Z-score -7.6
- AHR (aryl hydrocarbon receptor): Z-score -7.05
- CCS (copper chaperone for superoxide dismutase): Z-score -7.04
- CAB39 (calcium binding protein 39): Z-score -6.72
- NF2 (NF2, moesin-ezrin-radixin like (MERLIN) tumor suppressor): Z-score -6.49
- RNASEH2B (ribonuclease H2 subunit B): Z-score -6.39
- RAD9A (RAD9 checkpoint clamp component A): Z-score -6.32
- BTAF1 (B-TFIID TATA-box binding protein associated factor 1): Z-score -6.27
- TSC1 (TSC complex subunit 1): Z-score -6.25
- TSC2 (TSC complex subunit 2): Z-score -6.05
- CAND1 (cullin associated and neddylation dissociated 1): Z-score -6
- TAF13 (TATA-box binding protein associated factor 13): Z-score -5.94
- STIP1 (stress induced phosphoprotein 1): Z-score -5.86
- AP2S1 (adaptor related protein complex 2 subunit sigma 1): Z-score -5.8
- POLE4 (DNA polymerase epsilon 4, accessory subunit): Z-score -5.7
- RAD1 (RAD1 checkpoint DNA exonuclease): Z-score -5.68
- FLCN (folliculin): Z-score -5.67
- NAA30 (N-alpha-acetyltransferase 30, NatC catalytic subunit): Z-score -5.53
- SLC39A9 (solute carrier family 39 member 9): Z-score -4.99
- YWHAE (tyrosine 3-monooxygenase/tryptophan 5-monooxygenase activation protein epsilon): Z-score -4.96
- TAOK1 (TAO kinase 1): Z-score -4.92
- AIP (AHR interacting HSP90 co-chaperone): Z-score -4.8
- ROCK2 (Rho associated coiled-coil containing protein kinase 2): Z-score -4.72
- ATP6AP2 (ATPase H+ transporting accessory protein 2): Z-score -4.7
- CYRIB (CYFIP related Rac1 interactor B): Z-score -4.58
- POLE3 (DNA polymerase epsilon 3, accessory subunit): Z-score -4.57
- RNASEH2C (ribonuclease H2 subunit C): Z-score -4.47
- CBFB (core-binding factor subunit beta): Z-score -4.47
- FRYL (FRY like transcription coactivator): Z-score -4.46
- CARNMT1 (carnosine N-methyltransferase 1): Z-score -4.45
- RFC3 (replication factor C subunit 3): Z-score -4.44
- PUM1 (pumilio RNA binding family member 1): Z-score -4.44
- KLF6 (KLF transcription factor 6): Z-score -4.41
- HUS1 (HUS1 checkpoint clamp component): Z-score -4.36
- RALGAPB (Ral GTPase activating protein non-catalytic subunit beta): Z-score -4.36
- WDR7 (WD repeat domain 7): Z-score -4.35
- RABGEF1 (RAB guanine nucleotide exchange factor 1): Z-score -4.28
- INTS10 (integrator complex subunit 10): Z-score -4.23
- BRAP (BRCA1 associated protein): Z-score -4.23
- RTEL1 (regulator of telomere elongation helicase 1): Z-score -4.23
- PTEN (phosphatase and tensin homolog): Z-score -4.23
- CNOT2 (CCR4-NOT transcription complex subunit 2): Z-score -4.19
- ANAPC15 (anaphase promoting complex subunit 15): Z-score -4.15
- SEPHS1 (selenophosphate synthetase 1): Z-score -4.08
- SUPT7L (SPT7 like, STAGA complex subunit gamma): Z-score -4.02
- NPC1 (NPC intracellular cholesterol transporter 1): Z-score -4.01
- EIF4E2 (eukaryotic translation initiation factor 4E family member 2): Z-score -3.92
- MAP2K7 (mitogen-activated protein kinase kinase 7): Z-score -3.91
- HAPSTR1 (HUWE1 associated protein modifying stress responses): Z-score -3.9
- KMT2D (lysine methyltransferase 2D): Z-score -3.9
- CKAP2 (cytoskeleton associated protein 2): Z-score -3.85
- RRM2 (ribonucleotide reductase regulatory subunit M2): Z-score -3.82
- TXNDC17 (thioredoxin domain containing 17): Z-score -3.8
- LARP7 (La ribonucleoprotein 7, transcriptional regulator): Z-score -3.79
- UFSP2 (UFM1 specific peptidase 2): Z-score -3.79
- TMEM233 (transmembrane protein 233): Z-score -3.72
- TAF11 (TATA-box binding protein associated factor 11): Z-score -3.72
- HROB (homologous recombination factor with OB-fold): Z-score -3.7
- SOX9 (SRY-box transcription factor 9): Z-score -3.67
- RRAGC (Ras related GTP binding C): Z-score -3.65
- RLF (RLF zinc finger): Z-score -3.59
- RECQL5 (RecQ like helicase 5): Z-score -3.56
- SIN3B (SIN3 transcription regulator family member B): Z-score -3.55
- LAMTOR5 (late endosomal/lysosomal adaptor, MAPK and MTOR activator 5): Z-score -3.55
- ZNF766 (zinc finger protein 766): Z-score -3.53
- CNOT3 (CCR4-NOT transcription complex subunit 3): Z-score -3.53
- AP2M1 (adaptor related protein complex 2 subunit mu 1): Z-score -3.52
- CCM2 (CCM2 scaffold protein): Z-score -3.51
- SMAD4 (SMAD family member 4): Z-score -3.51
- ATXN7L3B (ataxin 7 like 3B): Z-score -3.51
- NAE1 (NEDD8 activating enzyme E1 subunit 1): Z-score -3.5
- SLC12A9 (solute carrier family 12 member 9): Z-score -3.5
- AMBRA1 (autophagy and beclin 1 regulator 1): Z-score -3.49
- ARHGAP29 (Rho GTPase activating protein 29): Z-score -3.43
- SPOP (speckle type BTB/POZ protein): Z-score -3.4
- ITGB1 (integrin subunit beta 1): Z-score -3.4
- DDX11 (DEAD/H-box helicase 11): Z-score -3.38
- KRTAP25-1 (keratin associated protein 25-1): Z-score -3.38
- KEAP1 (kelch like ECH associated protein 1): Z-score -3.38
- RRAGA (Ras related GTP binding A): Z-score -3.36
- KIRREL1 (kirre like nephrin family adhesion molecule 1): Z-score -3.35
- UBA5 (ubiquitin like modifier activating enzyme 5): Z-score -3.34
- USP7 (ubiquitin specific peptidase 7): Z-score -3.33
- UGP2 (UDP-glucose pyrophosphorylase 2): Z-score -3.32
- MAP4K4 (mitogen-activated protein kinase kinase kinase kinase 4): Z-score -3.32
- ERCC5 (ERCC excision repair 5, endonuclease): Z-score -3.31
- DNTTIP1 (deoxynucleotidyltransferase terminal interacting protein 1): Z-score -3.31
- FKBPL (FKBP prolyl isomerase like): Z-score -3.3
- OR51J1 (olfactory receptor family 51 subfamily J member 1): Z-score -3.29
- HSP90AB1 (heat shock protein 90 alpha family class B member 1): Z-score -3.28
- AMOTL2 (angiomotin like 2): Z-score -3.28
- PPP2R2A (protein phosphatase 2 regulatory subunit Balpha): Z-score -3.27
- INTS13 (integrator complex subunit 13): Z-score -3.23
- RBPJ (recombination signal binding protein for immunoglobulin kappa J region): Z-score -3.23
- DCUN1D5 (defective in cullin neddylation 1 domain containing 5): Z-score -3.21
- SRSF12 (serine and arginine rich splicing factor 12): Z-score -3.2
- TADA1 (transcriptional adaptor 1): Z-score -3.19
- UBOX5 (U-box domain containing 5): Z-score -3.18
- VAC14 (VAC14 component of PIKFYVE complex): Z-score -3.17
- HUWE1 (HECT, UBA and WWE domain containing E3 ubiquitin protein ligase 1): Z-score -3.16
- TRIP12 (thyroid hormone receptor interactor 12): Z-score -3.16
- SEPSECS (Sep (O-phosphoserine) tRNA:Sec (selenocysteine) tRNA synthase): Z-score -3.14
- AGAP3 (ArfGAP with GTPase domain, ankyrin repeat and PH domain 3): Z-score -3.12
- SETD2 (SET domain containing 2, histone lysine methyltransferase): Z-score -3.09
- BAALC-AS2 (BAALC antisense RNA 2): Z-score -3.09
- NASP (nuclear autoantigenic sperm protein): Z-score -3.09
- KDM4A (lysine demethylase 4A): Z-score -3.07
- CDKN1B (cyclin dependent kinase inhibitor 1B): Z-score -3.07
- MEST (mesoderm specific transcript): Z-score -3.07
- USP1 (ubiquitin specific peptidase 1): Z-score -3.06
- USP37 (ubiquitin specific peptidase 37): Z-score -3.04
- ADAMDEC1 (ADAM like decysin 1): Z-score -3.02
- PFDN6 (prefoldin subunit 6): Z-score -3.01
- SNRPA (small nuclear ribonucleoprotein polypeptide A): Z-score -3.01
- PEX14 (peroxisomal biogenesis factor 14): Z-score -3.01
- SETDB1 (SET domain bifurcated histone lysine methyltransferase 1): Z-score 6.54

Screen: Increased/decreased drug resistance in hTERT-RPE1, Hydroxyurea 1.5 mM
KO of genes with a negative Z-score confers sensitivity to drug KO of genes with a positive Z-score confers resistance to drug
Cells: hTERT-RPE1 (Retinal Pigment Epithelium Cell Line)
Setup: Drug Exposure, 18 Days, Hydroxyurea 1.5 mM
Phenotype: response to chemicals
